Gene set: NUAK1
Species: Homo sapiens
Database: Harmonizome dataset LINCS L1000 CMAP CRISPR Knockout Consensus Signatures
Description: NUAK family, SNF1-like kinase, 1.  (NCBI Entrez Gene Database, 9891)
Link: https://ncbi.nlm.nih.gov/gene/9891
Set type: gene perturbation
Association: gene-gene associations by differential expression of gene A following perturbation of gene B
Measurement: gene expression by L1000 assay

Increased expression (249):
MAGEA3, SPRED2, XPO7, COL15A1, ASS1, MIR22HG, IFI27, HSPA1A, AKAP8, UCP2, XIC, MAGEA12, MXRA5, OXA1L, COL3A1, TFRC, DDX21, KRT14, AKR1C2, S100A2, PDGFD, EGFL6, LMO2, PEG10, KRT17,
SH3BP4, STC2, SNAI2, MECOM, ADAMTS1, CXCL10, CD93, TNS3, PLEKHA5, DSP, SEMA3C, ASAP1, MAGEA1, LOXL2, LUM, SLC20A1, STC1, DEFB1, FN1, IL1R1, UBE2E3, GNAS, CFH, TGFBI, ROBO1,
COL5A2, AKR1C1, DDA1, COL6A1, PDZD2, ATF3, GULP1, USP9X, LAMB3, CHEK2, TNFRSF10B, CTSA, SLC7A11, EZR, PLXNA1, CLTB, ADGRL2, LAMA2, ADAMTS5, MATN2, THSD7A, PRAME, TFPI2, BTG3, SST,
MAN2A1, TOX, KIAA0232, RGS5, CP, C1S, LIMS1, ALDH7A1, HIC2, GPC3, SERPING1, COL6A2, COL4A5, CXCL8, FNDC3B, CXCL14, KRT16, KRT6A, MFAP4, COL16A1, CAV1, ITIH5, SSBP2, IL6, PUDP,
CXCL9, ADIRF, GLT8D2, ATP6V1C1, EPB41L3, PCOLCE, ARHGAP32, TYRP1, GCH1, FILIP1L, SGCE, NID1, PI3, PRSS23, RUNX1T1, SSPN, SPRR1B, IL1R2, BCAT1, FSTL1, RAB1A, LRRFIP1, PRNP, NR4A2, CCN3,
RGCC, BRD4, EGLN3, RTN2, DDX3X, LAMB1, ASNS, CHAC1, BCAR3, MMP11, TRIB3, HSD17B2, COL5A1, HSPB8, GNG11, SPRY4, CTTN, KRT18, WNK1, SELE, ENTPD4, ISLR, FHL2, FBN2, ANPEP,
HSPA4, MTX2, KLC1, ENPP2, DYNLL1, SNCG, FOXF2, VCL, TXLNA, L1CAM, HMOX1, IGF2BP3, IL32, TAX1BP1, S100A14, CDH5, CRABP2, COL6A3, PERP, ISG15, RELB, IGF2R, KDM6A, SLIT2, LOXL1,
G0S2, GOLGA8A, GOT1, MAP3K7CL, SIK1, ARG2, MCM2, ABCG1, EIF5B, PTGS2, PLXDC1, PLPPR4, MSX1, FBN1, CYP26B1, MGLL, KLF6, STAT3, VCAM1, LARP1, LAMA4, COL4A1, HSPA9, NPEPL1, GAB2,
TBX3, ACKR3, PLAT, SPINK1, MCL1, SETBP1, F13A1, SOX4, PNN, MAF, SLC7A1, PLS3, FRY, TRIM29, TNFRSF21, MEIS1, BST2, PXDN, MITF, OXTR, KPNB1, CXCR4, DDR2, APOLD1, DKK2,
MMP2, SHC1, F2RL1, RGS16, ST3GAL1, COL1A1, CTSK, FADS3, SERPINA6, NEAT1, SGCD, PALMD, SLCO3A1, ASPH, BICC1, MX2, CBX1, CTSV, MVP, RALB, ITGA6, PCDH17, DCUN1D2, TATDN2

Decreased expression (249):
RPS4Y1, LTF, RRAGA, TARP, EIF1AY, SORBS2, SLC5A6, ZBTB18, KDM5D, TMEM158, RNASE2, TCN1, SLC1A1, NFATC3, HBD, CPA3, MAP7, CD48, CEACAM6, PRG2, ALCAM, TPSAB1, CLDN3, CST7, DEFA4,
CLC, S100A8, SLC39A8, KANK1, METRN, CAMP, GLIPR1, GPM6A, TLK2, FABP7, SRC, CYP1B1, S100A12, NME4, CCNA1, LGALS13, ANXA6, PCP4, MYB, CASP10, DDX3Y, AZGP1, TESC, H1-0, FCN1,
CHI3L1, HBB, PADI2, BPI, DCXR, JCHAIN, CYBB, PLN, CRYM, CEACAM8, MPO, RUBCNL, CENPU, PRUNE2, AMACR, SLC44A4, KCNMB1, NRGN, APMAP, TSPOAP1, ELANE, RAB27A, GALNT3, CRLF1, CEACAM5,
SV2A, PPBP, NTS, GABRP, XYLT1, CD52, LMNB2, BLNK, SPOCK1, SPCS3, GSAP, NUCKS1, MS4A1, ATP8A1, SERPINE2, PCSK1N, RNASE6, DUOX2, BRCA1, TENT5C, ENC1, CD9, RAP2A, MMP7, CTSG,
MS4A3, NTRK2, NDRG2, LCN2, IKBKE, SNCA, APOD, ZNF274, PID1, CDC42EP3, MAD2L1, PLIN2, LST1, CXCL12, PDIA3, MLPH, CCDC47, BCL2A1, CADPS2, LMO3, LMOD1, PRTN3, PRKACB, OLIG2, PRR7,
DNTT, AKAP1, SLC37A4, TOB1, TMEM63A, BMP4, GALNT1, NDUFC1, LSM5, SLC17A3, NDUFA3, BIRC5, MAP3K5, COBL, APOC1, SPINK2, PAN2, GNA14, TMT1A, KHK, ST3GAL5, OLFM4, PLA2G7, ZNF264, PDZK1IP1,
GFAP, CD79A, RLIG1, CLDN8, POLE2, RNF43, NPR3, CTSW, DNAJC7, IPO13, BSCL2, LSM2, REG3A, SOX10, NPIPB3, NEBL, EFNB2, SLCO1B3, KCNN4, CD300A, AOC1, TNIK, PRKCB, TSPO, SUV39H1,
SIDT1, DPEP1, TFF1, CRELD2, GUSB, SOX9, RNASE1, ALOX5AP, RNF144A, KRCC1, EFHD2, LCP1, CDC42EP4, AK4, RHOB, CCR2, DPM3, NCF1C, RNASE3, MYL1, VAV3, CSGALNACT1, SCN3A, PSMB6, IGFBP2,
RFC2, TRMT2B, IRX5, FGR, HAS2, H1-10, LY86, WASHC4, RPIA, NPTX2, TNFSF13B, AQP4, RAD23B, RPL36, DCUN1D4, CAPG, PAK1, GLB1L2, AMD1, BMP7, TFF3, B3GNT1, SH3BGRL, FASN, SLC15A2,
CYP4F3, CD38, RNF128, TG, FAM107A, MICAL2, CYP27A1, NKX2-1, ZBTB38, GINS1, TCEAL1, ATP8B1, TPD52L1, LAPTM5, ATP10B, CDK14, STAT4, C1orf115, PREB, RPA2, POMZP3, AGR2, DIAPH2, HMGCS2
